Organism: Homo sapiens
Source: Enrichr library LINCS L1000 Chem Pert
Set type: genes differentially expressed after treatment with a drug or compound
Resource: https://clue.io/

Up-regulated or higher (91):
- CNN1 (calponin 1)
- PDE1A (phosphodiesterase 1A)
- GUCY1B1 (guanylate cyclase 1 soluble subunit beta 1)
- FRY (FRY microtubule binding protein)
- EVI2A (ecotropic viral integration site 2A)
- HBEGF (heparin binding EGF like growth factor)
- HMGCS2 (3-hydroxy-3-methylglutaryl-CoA synthase 2)
- GPR183 (G protein-coupled receptor 183)
- AKAP12 (A-kinase anchoring protein 12)
- CD93 (CD93 molecule)
- DUSP2 (dual specificity phosphatase 2)
- STC1 (stanniocalcin 1)
- SPON1 (spondin 1)
- SORBS1 (sorbin and SH3 domain containing 1)
- ACTG2 (actin gamma 2, smooth muscle)
- DST (dystonin)
- ADGRF5 (adhesion G protein-coupled receptor F5)
- RNASE6 (ribonuclease A family member 6)
- CXCL8 (C-X-C motif chemokine ligand 8)
- DMD (dystrophin)
- FHL1 (four and a half LIM domains 1)
- PCK1 (phosphoenolpyruvate carboxykinase 1)
- ESR1 (estrogen receptor 1)
- FYN (FYN proto-oncogene, Src family tyrosine kinase)
- SDC2 (syndecan 2)
- SLC27A2 (solute carrier family 27 member 2)
- F5 (coagulation factor V)
- FILIP1L (filamin A interacting protein 1 like)
- LPXN (leupaxin)
- FAS (Fas cell surface death receptor)
- DOK5 (docking protein 5)
- MYH11 (myosin heavy chain 11)
- RGS5 (regulator of G protein signaling 5)
- ADRB2 (adrenoceptor beta 2)
- FAM171A1 (family with sequence similarity 171 member A1)
- AGT (angiotensinogen)
- ABCA8 (ATP binding cassette subfamily A member 8)
- C3AR1 (complement C3a receptor 1)
- ANOS1 (anosmin 1)
- RBP4 (retinol binding protein 4)
- SLC1A3 (solute carrier family 1 member 3)
- MT1E (metallothionein 1E)
- ID4 (inhibitor of DNA binding 4)
- BAG2 (BAG cochaperone 2)
- CFB (complement factor B)
- FOLR1 (folate receptor alpha)
- MYLK (myosin light chain kinase)
- SLC4A4 (solute carrier family 4 member 4)
- GPNMB (glycoprotein nmb)
- MEIS1 (Meis homeobox 1)
- TMSB15A (thymosin beta 15A)
- DEPTOR (DEP domain containing MTOR interacting protein)
- IL6 (interleukin 6)
- PLN (phospholamban)
- ITM2A (integral membrane protein 2A)
- DDX10 (DEAD-box helicase 10)
- PEG3 (paternally expressed 3)
- C3 (complement C3)
- APOE (apolipoprotein E)
- MXRA7 (matrix remodeling associated 7)
- PDLIM3 (PDZ and LIM domain 3)
- POSTN (periostin)
- CNPY3 (canopy FGF signaling regulator 3)
- SERPINI1 (serpin family I member 1)
- CPS1 (carbamoyl-phosphate synthase 1)
- COL3A1 (collagen type III alpha 1 chain)
- GHR (growth hormone receptor)
- MGP (matrix Gla protein)
- TF (transferrin)
- SFRP1 (secreted frizzled related protein 1)
- MEF2C (myocyte enhancer factor 2C)
- SPARCL1 (SPARC like 1)
- GFPT2 (glutamine--fructose-6-phosphate transaminase 2)
- OASL (2'-5'-oligoadenylate synthetase like)
- SERPINF1 (serpin family F member 1)
- G0S2 (G0/G1 switch 2)
- SCD5 (stearoyl-CoA desaturase 5)
- GAB2 (GRB2 associated binding protein 2)
- SERPINA1 (serpin family A member 1)
- IFRD2 (interferon related developmental regulator 2)
- HSD17B6 (hydroxysteroid 17-beta dehydrogenase 6)
- APPBP2 (amyloid beta precursor protein binding protein 2)
- SLC39A8 (solute carrier family 39 member 8)
- LYZ (lysozyme)
- GRIA2 (glutamate ionotropic receptor AMPA type subunit 2)
- CST3 (cystatin C)
- SAMSN1 (SAM domain, SH3 domain and nuclear localization signals 1)
- ADAMTS5 (ADAM metallopeptidase with thrombospondin type 1 motif 5)
- ARL4A (ARF like GTPase 4A)
- PLPP1 (phospholipid phosphatase 1)
- STK38L (serine/threonine kinase 38 like)

Down-regulated or lower (57):
CDH1 TOP2A FN1 CLCA2 CCNF B4GALT5 LGALS3BP KPNA2 H2AZ1 IGSF3 FOXO3 PKM ALCAM CPNE1 IARS2 ATMIN MAGEA3 CENPF CDC42 PRDX2 SLC7A1 NRIP1 SLC2A1 TOX3 FGFR2
MAGED1 CYP1B1 ANXA3 CLTC HSP90B1 SPINT1 SCD ATP1A1 KRT7 PGD MAGEA6 MKNK2 SREBF1 SPINT2 ITGB5 STAT1 OPN3 CDC20 UBE3C EPB41L2 USP22 LTF KRT19 YME1L1 HACD3
SLPI S100A9 CDC25B ADAM10 LYPLA1 G6PD MMP11

Set: LJP005 BT20 24H-withaferin-a-10
